CPC016 HEPG2 6H-trichostatin a-10.0
Homo sapiens, Enrichr library LINCS L1000 Chem Pert

Set type: genes differentially expressed after treatment with a drug or compound
Resource: https://clue.io/

Up-regulated or higher (127):
- CA12 (carbonic anhydrase 12)
- CDS2 (CDP-diacylglycerol synthase 2)
- AKR1C2 (aldo-keto reductase family 1 member C2)
- ZNF91 (zinc finger protein 91)
- CLASP2 (cytoplasmic linker associated protein 2)
- DGCR8 (DGCR8 microprocessor complex subunit)
- ST3GAL6 (ST3 beta-galactoside alpha-2,3-sialyltransferase 6)
- NT5DC2 (5'-nucleotidase domain containing 2)
- C5 (complement C5)
- APBA1 (amyloid beta precursor protein binding family A member 1)
- SLC5A6 (solute carrier family 5 member 6)
- MAP3K4 (mitogen-activated protein kinase kinase kinase 4)
- PROM1 (prominin 1)
- CCNA1 (cyclin A1)
- CREBL2 (cAMP responsive element binding protein like 2)
- MAP7D1 (MAP7 domain containing 1)
- SLC14A2 (solute carrier family 14 member 2)
- BIRC2 (baculoviral IAP repeat containing 2)
- TEDC2 (tubulin epsilon and delta complex 2)
- CPOX (coproporphyrinogen oxidase)
- EIF2D (eukaryotic translation initiation factor 2D)
- PLEKHM1 (pleckstrin homology and RUN domain containing M1)
- EDNRA (endothelin receptor type A)
- TAF7L (TATA-box binding protein associated factor 7 like)
- LAMA3 (laminin subunit alpha 3)
- CLCN7 (Cl-/H+ antiporter 7)
- CD1B (CD1b molecule)
- GADD45A (growth arrest and DNA damage inducible alpha)
- CPN2 (carboxypeptidase N subunit 2)
- ARHGAP28 (Rho GTPase activating protein 28)
- ARL4C (ARF like GTPase 4C)
- PRKCQ (protein kinase C theta)
- GRK6 (G protein-coupled receptor kinase 6)
- HMOX2 (heme oxygenase 2)
- PLS1 (plastin 1)
- GTF2H3 (general transcription factor IIH subunit 3)
- CRH (corticotropin releasing hormone)
- EPOR (erythropoietin receptor)
- BAX (BCL2 associated X, apoptosis regulator)
- MELK (maternal embryonic leucine zipper kinase)
- PAGR1 (PAXIP1 associated glutamate rich protein 1)
- BMP15 (bone morphogenetic protein 15)
- HS2ST1 (heparan sulfate 2-O-sulfotransferase 1)
- CPNE6 (copine 6)
- KIF18B (kinesin family member 18B)
- RREB1 (ras responsive element binding protein 1)
- CYP51A1 (cytochrome P450 family 51 subfamily A member 1)
- ARIH1 (ariadne RBR E3 ubiquitin protein ligase 1)
- APOOL (apolipoprotein O like)
- BNIP3 (BCL2 interacting protein 3)
- BCL7B (BAF chromatin remodeling complex subunit BCL7B)
- DNAH3 (dynein axonemal heavy chain 3)
- NAXD (NAD(P)HX dehydratase)
- FUT1 (fucosyltransferase 1 (H blood group))
- EDEM3 (ER degradation enhancing alpha-mannosidase like protein 3)
- LOC220594
- CAPN6 (calpain 6)
- CXCL10 (C-X-C motif chemokine ligand 10)
- LIMCH1 (LIM and calponin homology domains 1)
- ARF6 (ARF GTPase 6)
- ACAT2 (acetyl-CoA acetyltransferase 2)
- CDKN2A (cyclin dependent kinase inhibitor 2A)
- CASQ2 (calsequestrin 2)
- ZNF451 (zinc finger protein 451)
- HRH4 (histamine receptor H4)
- DNASE1L3 (deoxyribonuclease 1L3)
- ADCY9 (adenylate cyclase 9)
- GRM1 (glutamate metabotropic receptor 1)
- ELP4 (elongator acetyltransferase complex subunit 4)
- NVL (nuclear VCP like)
- RARB (retinoic acid receptor beta)
- CALM1 (calmodulin 1)
- CCNA2 (cyclin A2)
- ATXN2L (ataxin 2 like)
- DNAJC7 (DnaJ heat shock protein family (Hsp40) member C7)
- ESRRA (estrogen related receptor alpha)
- PNLIPRP2 (pancreatic lipase related protein 2 (gene/pseudogene))
- CHRDL1 (chordin like 1)
- FBXO24 (F-box protein 24)
- APBB2 (amyloid beta precursor protein binding family B member 2)
- BMP10 (bone morphogenetic protein 10)
- HSPH1 (heat shock protein family H (Hsp110) member 1)
- GNB5 (G protein subunit beta 5)
- C1orf35 (chromosome 1 open reading frame 35)
- F7 (coagulation factor VII)
- NR2F6 (nuclear receptor subfamily 2 group F member 6)
- RPA1 (replication protein A1)
- DR1 (down-regulator of transcription 1)
- FAM117A (family with sequence similarity 117 member A)
- ZNF862 (zinc finger protein 862)
- ALG8 (ALG8 alpha-1,3-glucosyltransferase)
- PYGL (glycogen phosphorylase L)
- BHMT2 (betaine--homocysteine S-methyltransferase 2)
- PSMD9 (proteasome 26S subunit, non-ATPase 9)
- CA5BP1 (carbonic anhydrase 5B pseudogene 1)
- CREG1 (cellular repressor of E1A stimulated genes 1)
- CLDN15 (claudin 15)
- DST (dystonin)
- COL18A1 (collagen type XVIII alpha 1 chain)
- NUDCD3 (NudC domain containing 3)
- CALCRL (calcitonin receptor like receptor)
- ANXA9 (annexin A9)
- SMC1A (structural maintenance of chromosomes 1A)
- NSG2 (neuronal vesicle trafficking associated 2)
- FRS2 (fibroblast growth factor receptor substrate 2)
- LHX1 (LIM homeobox 1)
- GOLGA1 (golgin A1)
- GHR (growth hormone receptor)
- C2CD2L (C2CD2 like)
- EXOC7 (exocyst complex component 7)
- DHRS7 (dehydrogenase/reductase 7)
- NR0B1 (nuclear receptor subfamily 0 group B member 1)
- CDK13 (cyclin dependent kinase 13)
- CACNB2 (calcium voltage-gated channel auxiliary subunit beta 2)
- CAPN9 (calpain 9)
- GRN (granulin precursor)
- ZNF586 (zinc finger protein 586)
- PIK3R3 (phosphoinositide-3-kinase regulatory subunit 3)
- COL1A1 (collagen type I alpha 1 chain)
- ZNF329 (zinc finger protein 329)
- SLC35F6 (solute carrier family 35 member F6)
- APOE (apolipoprotein E)
- CORO1A (coronin 1A)
- PTK2B (protein tyrosine kinase 2 beta)
- ACOX1 (acyl-CoA oxidase 1)
- KCNMA1 (potassium calcium-activated channel subfamily M alpha 1)
- CHMP6 (charged multivesicular body protein 6)

Down-regulated or lower (77):
AASDHPPT ACTR5 ACVR1 ADAMTS8 ADSL AGER ALX3 AP2S1 APEH ARID4B ATP6V0C ATP6V0E2 AURKA B3GALT1 BAG3 BAHCC1 BBS4 BIRC3 BLK BMP4 BTK CACNA1I CALY CASP1 CCL5
CCNP CDK5RAP3 CFLAR CHL1 CLDN7 COA1 COPZ1 COX7C CRB1 CRHR2 CTRL CXCR4 DCAF8 DMAC2L DPYSL4 EVI2B FGA FOXG1 GPAA1 GPR137 HIP1R HUS1 IFNA2 IREB2 IRF1
ITGBL1 JPT2 KAT8 KCNA6 KCNJ5 KDM4A KIR2DS5 KRT16 METRN MYO1F NOC2L NRP1 OR2W1 OR7C1 OXA1L PREPL RFX5 RPAP1 SGF29 SH3BP5 SMNDC1 STAT5B TALDO1 TANC2 TMCO1
TNPO2 YRDC
